# Genes Up-Regulated In HD Markers In NSCs GSE74201

Organism: Mus musculus
Source: Enrichr library HDSigDB Mouse 2021
Set type: gene signatures collected for Huntington's disease research
Resource: https://www.hdinhd.org/

Genes (269):
Abcg1, Acot1, Acot4, Acyp2, Adam12, Adamts15, Adarb2, Adgrf1, Adgrg6, Alpk2, Ambn, Ankrd22, Ano2, Ano4, Ap1s3, Apln, Arap2, Arhgap24, Arhgdig, Atp1a3, Atp8a2, B4galnt1, Barx2, Bdh1, Bend7,
Bex1, Bok, C1ql4, Cadps2, Caln1, Camk2n2, Casq1, Cat, Cav1, Cav2, Cavin1, Ccdc125, Ccdc126, Ccser1, Cd38, Cd80, Cdh26, Cdhr1, Chac1, Cnn1, Cntn2, Cntnap2, Col5a3, Comt, Cpne8,
Cpt1a, Cracdl, Cthrc1, Cxadr, Cyp19a1, Cyp26a1, Dbndd2, Dcc, Dclk1, Dennd2d, Dkk2, Dlgap3, Dll4, Dock3, Dock9, Drd1, Dsc3, Dscam, Dusp13, Dusp2, Ecel1, Edn1, Elavl4, Elf3, Elovl2,
Elovl7, Enpp4, Ephx4, Esrp1, Fam110c, Fam124a, Fam171b, Fam184a, Fam221a, Fbln5, Fbxl16, Fgf8, Flt1, Foxp2, Frem2, Fzd8, Gabrq, Gadd45b, Galnt17, Gc, Gfra3, Gipc2, Glrb, Gp5, Gpa33,
Gpm6a, Gpr119, Gpr143, Gpr27, Gpr65, Gprin3, Grid2, Grm3, Gucy1a2, Hapln1, Hbegf, Heg1, Hid1, Hmgcs1, Hnmt, Hormad1, Hoxa7, Hoxb2, Hoxc10, Hoxd10, Hrh2, Hrh3, Hrk, Htr3b, Igfbp5,
Iho1, Insm1, Ism1, Itgb8, Jdp2, Jph2, Kcnc3, Kcnip3, Kcnj11, Kcnj8, Kcnk2, Kcnq1, Kiss1r, Klf15, Klf4, Klf5, Klhl14, L3mbtl4, Lamc2, Lingo2, Lmx1b, Lonrf2, Lrrc7, Ltc4s, Lvrn,
Map6, Meis1, Meox2, Mfap5, Mlana, Mlip, Mocos, Mpped1, Msc, Mtus2, Myl9, Mylk3, Mymk, Myrip, Ndst3, Nebl, Nexn, Nhlrc1, Niban1, Nipal1, Nipal4, Nos1, Npas4, Npffr2, Nuak1,
Nxph4, Obp2a, Obp2b, Olfml1, Oprk1, Pax5, Pax7, Pcdha11, Pcyt2, Pdpn, Pfn4, Phox2b, Pik3ap1, Pkia, Pkp2, Pla2g7, Plac8, Ppp1r17, Prlr, Psmb9, Ptk6, Ptpn5, Ralyl, Rapsn, Rasef,
Rasgrf2, Rbfox1, Rbp7, Reep1, Rhbdl3, Rln1, Rpp25, Rtn4rl1, Ryr1, S1pr1, Scg3, Sdc2, Selenoi, Sez6l, Shisal1, Six3, Six6, Slain1, Slc1a4, Slc24a2, Slc24a3, Slc27a2, Slc30a3, Slc51a, Slc5a11,
Slc6a1, Slc6a11, Slc7a1, Slc7a5, Slitrk3, Smpdl3b, Sncb, Sntg1, Sost, Sox1, Sp8, Spock1, Spp1, Sst, Sstr2, St14, Stk32b, Sv2b, Syt1, Tagln, Tbx22, Tceal7, Tdh, Tdrd6, Tenm1,
Tent5c, Tex15, Thbs1, Thnsl2, Tmem132e, Tmem40, Tnfsf13b, Tom1l1, Ubl4b, Ulbp1, Usp18, Wif1, Wnt1, Wnt8b, Xirp1, Zc2hc1c, Zdhhc2, Zfp3, Zfp57

Study: GSE74201
